Gene set: GPR137 knockdown 96h HA1E
Species: Homo sapiens
Database: Enrichr library L1000 Kinase and GPCR Perturbations
Set type: genes differentially expressed after knockdown, knockout, mutation or overexpression of the named gene
Resource: https://clue.io/

Up-regulated or higher (300):
ASIC4, OR10H2, LIMK1, RS1, LSAMP, IRGC, PRKN, CCT8L2, LY6G5C, TEDAR, ZBTB40, LIMD1, PRPS1L1, FAM66D, LOC257152, DCAF7, SP140L, DGKQ, FER1L4, PPIA, PIWIL2, BRF1, ABL2, OR7A17, OBP2A,
CHAF1A, KIRREL1, PRPH2, PCDHGB6, KCNK13, DRICH1, SNX15, TEX28, SERPINA3, MOS, FDPS, SMIM2, MTMR10, RRP8, WIPI2, CCDC33, CDKN1C, KAT8, TK2, ASAP1-IT1, RAB3D, SLC6A2, IGHG1, MR1, ADCK2,
GHR, PSPN, GPR32, TNKS, CCZ1, RNF122, NKX2-8, EXOC7, RAB8B, ASIC2, CRHR2, DNAH3, NOX3, MTNR1A, TCL6, RPS2P45, DDR1-DT, CLEC4E, ALLC, DRD3, ATP2B3, KRT84, SLC24A1, RBP3, F2RL3,
LIFR, MCHR1, KCNK15, SNTB2, ZNF484, ANKMY1, LCAT, USP29, CFAP46, KCNQ3, ECSIT, FKBP4, BEAN1, CDC14A, H4C7, TREH, KLHL36, TTC21B, TRIM48, ZNF355P, GJA9, FAM174B, LYZL6, MCF2, PDE6D,
C14ORF56, DHX35, MMP24, IGHV5-78, INSL6, TAAR2, OR3A1, SLC18A3, PPM1A, NR5A1, KCND1, SGCD, HOXD13, DNAJA4, SLC45A2, NR6A1, TLL2, SPPL2B, AVP, ZNF236, ASMT, CCT6B, DPF1, MKRN3, SLC25A42,
PRR14L, CSNK1G1, CIB2, PACC1, NECTIN1, TULP1, MRTFA, HSD3B1, KCNH1, HCG4, FSHR, LBX1, EFNA2, VPS33A, CRYBA2, LYRM9, TNNI3K, ZNF208, NEU3, SPATA6, KIT, ANKRD26, ULK4, RAB4A, FAM110D,
KRT19P2, PRKCG, YY1, GLRA1, KCNC2, XCR1, HNF1A, CEP250, OR2H2, MC3R, ANGPT4, ST6GALNAC2, ADAM18, CADM4, TMEM94, ADPRH, NSD3, CDK13, GP5, FGF12, PTPN21, OSER1, CEBPA, FSCN2, PRO2012,
PRKY, GPR135, CRIP1, DLGAP1, AMOT, WIF1, MTHFR, HFE, GIPR, KNL1, KIAA1654, DSCR4, CLDN14, AKAP5, GPR132, HTR1A, SARDH, ZNF507, CYLC2, TONSL, FOXB1, RBMXL2, CNTN6, ZNF287, FSTL4,
APAF1, CDKN2D, POU6F1, KCNIP2, SOX30, ACTL7A, SNTG2, SPN, HAGH, HES2, TCHH, TTTY2, LIPE, SLIT1, SLITRK2, VPS53, MC2R, SPSB3, LOC100130354, RAVER2, AFF2, NTN3, OSBPL10, H2AC4, NR3C1,
OR2W1, GPR17, HSPA12A, PGK2, SH2D3A, GDF11, CTAGE1, GPR137, LOC100129250, MYO7B, VAX2, FAM182B, MYOZ3, H3-4, STK38, B3GALT2, PSKH1, ATXN7L1, BTN2A2, SMG7-AS1, SLC5A4, ADGRF1, H4C13, PHF24, TEX41,
YME1L1, ATXN3, PDPK1, EXOG, CGGBP1, JAK3, MAPK11, MLLT1, BICDL1, IGH, FBXL8, LARGE1, ZNF219, CPVL, CYLC1, TBC1D29P, ASIC3, H2BC11, PAX7, IFNA10, CHRNA2, PSD, PGP, COL4A3, ASMTL-AS1,
PDC, ZNF76, DNAI2, PPARA, ADRA1B, GUCA1B, CORO7, OR3A2, ZNF205-AS1, TSSK2, DGKI, ZNF460, STIMATE, FLJ20712, BTG4, GPR27, VEGFB, OTOF, HABP4, AP4E1, SCN5A, HTR5A, KRT37, ADRB1, KRT35

Down-regulated or lower (300):
SNRNP70, LRAT, MIEF1, PABPN1, EP300, SDAD1, NPIPA1, PLEKHF1, POLR2L, RAD51AP1, TTC23, MTRR, TBC1D10B, TTPA, SUZ12, YTHDC2, KLF8, SRRT, AFG2B, ANKRD17, ANKH, MED12, SSTR1, EIF4G3, GART,
LZTR1, FASTKD2, CARD14, MFN2, CAMKMT, SYNJ2, FAM149B1, MTHFD2L, TMEM39B, NAA35, KRT83, SUPT7L, POP1, GEMIN2, DUSP12, MTERF3, DNAJC16, FAS, WARS2, ZNF426, CCDC71, PAXBP1, AVL9, NUP88, NTSR1,
TRMT13, DCLK2, ABCB11, TBK1, HDAC7, LPCAT3, CCNT2, GOLGA1, BORCS8, TBXAS1, TUBGCP3, CENPC, FAM86B1, LMAN1, HLCS, TAF1A, PRSS53, PUS1, RHO, RPL10, TVP23B, MCF2L, RBM48, TTC28, PREX2,
TEX11, CSRP1, STAT5A, GPHN, PTPRK, POLR1E, CDH15, HDAC6, RSU1, IFT38, RNF216, EXOSC5, ABCC10, HDAC3, CD68, ATOSB, LINC01963, MRM1, TRAPPC14, MUS81, RAB6A, DCAF17, OR10H1, CA5A, RNF2,
CYFIP1, PEX11A, ZNF556, PTPN11, NPY2R, MCL1, HMGXB3, LOC100506469, RPS27, DCAF8, EPS15L1, ZNF696, FAM3A, CMKLR1, EIF2B5, NOC2L, EP400, MTO1, SCGB1D2, FBXO22, EMC1, COLQ, TNPO2, SLC9A3, TOMM40,
TIMM10B, RIF1, HTR1D, POLR3F, SNAPC4, MTOR, CUL7, RALGAPA1, POLL, RNF40, ATF7, DDX46, GCN1, LILRB3, NUP160, BRCA2, VPS4B, DDX31, EFNA5, TRMT1, MANEA, GSTM4, MARK3, USP5, ACADS,
METTL25B, DRC4, CLCN2, SSUH2, DPY19L1P1, CA5BP1, BCS1L, ATG12, TNK2, RARA, ZNF419, FIP1L1, RAB2A, TSPAN9, KLHL18, PRPF38B, THUMPD2, GPR45, ZNF638, TPI1, KDM5C, SOCS7, AIRIM, TIMM50, CPSF7,
R3HCC1L, RRP12, CACNG5, ESR1, FCN2, DNA2, TRAF6, TMCC1, FNBP4, TUBGCP2, FUBP1, TJAP1, TMCO6, TUB, DND1, CTRL, THG1L, COQ6, YTHDC1, SUPT20H, PCDHGA1, ZNF518A, LOC730227, RGS6, ILF3,
ATP2A2, CXXC1, INE1, KIR2DS3, MAU2, USP46, GUF1, SLC66A3, ZFX, DMWD, ZNF614, ENTR1, UGT2B15, TTC38, YIPF4, MLL4, CEACAM3, LRTM1, LOC100134713, FGFR2, CCDC57, TARS2, NAT10, EDRF1, GNL3L,
PLEKHM1, SRF, EXPH5, PCGF1, SCGB2A1, ELL2, SETD2, TRGV5, ARHGEF12, NCOA1, AHI1, STAG1, FBXO46, RGS3, EIF4G2, PRDM4, HNF4G, MAPK8IP3, MGAT5, LETM1, MAML1, COX10, NCK1, PLEKHA5, SIRT3,
ZSCAN32, R3HDM1, HOXC11, UBOX5, ZNF324, RPS29, GJC2, CLCN1, RAB35, ARVCF, DHX34, NOCT, MTF1, SETD4, C2CD5, TMEM50B, CCKAR, DTNB, MBL1P, PDCD11, WDR55, NFX1, CNGB3, HAUS6, DGCR8,
CASP3, SF3B3, WIZ, DPF3, FRS3, SH3BP2, LOC399491, H2AP, SPTBN4, MMACHC, RUNX2, COX15, UNC45A, TSR1, FOXC2, OR1F1, PHAF1, RRN3P1, CRKL, LRRC41, HSPA9, DOCK1, DYRK1A, SOCS6, ESRRA
